# NVP-BHG712_AsPC-1

Organism: Homo sapiens
Source: Harmonizome dataset Tahoe Therapeutics Tahoe 100M Perturbation Atlas
Set type: drug perturbation
Association: gene-drug perturbation associations by differential expression of gene following drug perturbation
Measurement: gene expression by RNA-seq

NVP-BHG712 perturbation in AsPC-1 cell line (Tahoe Therapeutics)

Increased expression (100):
IGFBP3, HSP90AA1, PLEC, LAMB3, HSP90AB1, BAIAP2L1, APLP2, NDRG1, EZR, LRRFIP1, SRRM2, FTL, FMNL2, TPM3, MCL1, MBOAT2, KTN1, FTH1, KLK10, DSPP, HSPA8, OPTN, ANXA2, SF3B1, RPS3,
HMGA2, MAP4K4, EEF2, DIAPH1, VIM, RACK1, DNAJA1, POTEF, RPS12, TGM2, MYH9, GRB10, ASAP1, MPRIP, SET, HIVEP2, LOC112694756, RPL37A, HSPD1, SEPTIN9, BNIP3L, CALM1, CAPRIN2, RPS8, THSD4,
IGF2, SACK1A, FLNA, ZSWIM6, B2M, HDAC9, HNRNPU, RPS2, RPS27, DNAJC5, FAM13A, TAX1BP1, XRCC5, EIF4H, PCBP2, EIF3A, INTS6, RPL35A, CAMK1D, RNASE1, SMYD3, MAML2, SPTBN1, NTSR1, NCOR2,
ZMIZ1, PAG1, ARHGAP26, CTBP2, WAC, MBNL1, QTMAN, PDXDC1, PPARD, PPP1R12A, VEGFA, RAI14, SPTAN1, SULF2, RPL3, LPP, ERC2, VAV2, ZNF638, NUMA1, RBM19, RAB2A, PKM, SMG1, BMP6

Decreased expression (100):
GAPDH TMSB10 LMO7 AKAP12 SMURF1 TXNRD1 ITGA2 S100A10 CD55 ITPRID2 TM4SF1 ARPC1A PTPRR GPRC5A FLNB TPT1 UBC KCNK1 F3 ERRFI1 AHNAK NPSR1 PTMA CEACAM6 DSG2
CD2AP SLC38A2 EGFR KLF6 EMP1 DDX60L ARHGAP42 JMJD1C YWHAZ KDM3A PRSS3 PLAUR CD59 RABGEF1 RPLP2 LY6E ARHGAP5 S100A4 GULP1 HSPA5 SLC35F3 RPS23 UBE2H STAU1 ARL6IP1
ATG12 FOXO1 SDC4 WASF2 B4GALT5 RESF1 IER3 CAB39 LMTK2 TFPI BZW1 TBC1D8 H1-0 RAD21 MYL12B SEMA4B RASAL2 RIOK3 RPS24 CTNND1 VCAN RRBP1 TSC22D2 ITGB1 PGK1
GREB1L TPM4 EIF4A1 CDCP1 RPL8 SPAG9 LAMC2 RPL12 UBE2R2 TMEM263 RHEB RPL32 RHPN2 BRIP1 ASPH AP3B1 NT5C3A STK39 RICTOR SMNDC1 ANLN RPL36A CORO1C PARD6B CEACAM1
